Gene list: Cytarabine-23 mg/kg in Saline-Rat-Liver-0.25d
Species: Rattus norvegicus
Database: Enrichr library DrugMatrix
Set type: genes differentially expressed in rat or human cells and tissues after a compound
Resource: https://ntp.niehs.nih.gov/drugmatrix/

Up-regulated or higher (313):
Pfdn2 Irak1 Ppp1ca Serpina3n Eef1b2 Akr1a1 Cyp2j3 Cyp17a1 Slc38a2 Rcl1 Hsbp1 Rpl10 Aldh6a1 Nipsnap3a Msmo1 Agt Cpb2 Ctsh Adtrp Tm4sf4 Tpsb2 Psmc4 Serpina3m Sparc Pebp1
Rps15 Ebpl Rps6 Fgb Atp6v0b Atp5mc3 Nme2 Gdf15 Bach1 Acadl Scp2 Nr0b2 Mrpl27 Rpl10a Raly Eci3 St3gal6 Wsb2 Ninj1 Cela1 Akap4 Psma2 Rps3a Lipc Serpina7
Fabp1 RGD1565157 Prxl2b Mrpl11 Ugp2 Cycs Tmed10 Hsd17b10 Ifrd1 Ang Rnasek Hprt1 Rnase4 Timm8a1 Asgr1 Rab5if Smim14 Cavin3 Aadat Hadhb Lypla1 Tsc22d1 Ndufa3 Tpt1 Rps17
Ndufa5 Rps5 Dgat2 Rab17 Cct2 Otc Serping1 Mrps35 Fth1 Rps19 Cd14 Tollip Cox17 Fbxw5 Apcs Nupr1 Pkdcc Amfr Immt Cfi Cox7b Manf Pc Selenop Plau
Jtb Atp5f1a Nudt4 Smpdl3a C2 Avpr1a Snrpb Hmgb1 Gck Rpl29 Psenen Itih4 Adh1c Cyp51 Psph Ptpra Rnf130 Prdx1 Mif RGD1561181 Comt Pck1 Smim26 Calm2 Tomm20
Btf3l4 Tgoln2 Mfsd2a Tm9sf2 Clta Ppcs Apoa1 Sephs2 Hp Slc25a3 Decr1 Adhfe1 Prelid1 Ssr2 Atp5mc1 Son Rack1 Acat1 Bud31 Etfb Mrps28 Tusc3 Rpl39 Pon2 Tmem208
Mgst1 Sdc2 Gabarap Snrpel1 Ndufs6 Ndufb5 Dph3 Rnaset2 Fbp1 Ldha Dazap1 Eif3h Rps11 Zfp638 Cyp4f6 Rpl35a Ybx1 Rps20 Tspan31 Rida Mtss1 Apoo Tmed9 Pfkfb1 Rpl6
Rps10 Cyp8b1 Kti12 Upb1 Glrx3 Rps7-ps20 Fads2 Tmem248 Rpl32 Cyp7a1 Fam162a Mrps14 Apoc1 Rpl18 Plbd1 Psat1 Rpl21 Atp5mf Vdac3 Atp5f1c Ndufs2 Nrbp2 Cdo1 Lrpprc Spp2
Sult1a1 Psmb4 Atp5mc2 Psme2 C3 Selenow Sod1 Asgr2 Gys2 Polr2i S100b Ewsr1 Cyp3a23-3a1 Uqcrc2 Ldhal1 Ran Sult2a1 Cox5a Chpt1 Park7 Mmp14 Rrbp1 Atp5po Emc3 Nr1h3
Uqcrh UGT1A6 A2m Gdi2 Uox Stmn1 Cyp1a2 Gc Vkorc1 Gsta3 Cyp2c6 Ctbs Tsku Adsl Rpsa Eif2s2 Tmed2 Pdlim1 Hmgcr Ppp1r3c Proc Ywhah Arg1 Slc22a1 Zfp354a
Hmgn1 Nop10 Dio1 Vtn Commd5 Cstb C4bpb Tmem150a Pah Lamtor2 Rps8 Hadh Sap18 Ndufv2 H2az2 Zc3h15-ps3 Fabp7 Bag1 Washc3 Nsdhl Rbm8a Afg3l2 Pts Cd3d Swi5
Fuca1 Bola1 Pacc1 Pdcd6 Mgmt Fetub Arl8b Eef1g Lcat As3mt Hexa Lgals8 Nit1 Rdh11 Yars1 Psmb3 Tmem147 Aox1 Icam1 Gk Os9 Mrpl30 Alas1 Vmp1 Pon1
Chdh Gch1 F10 Hdip1 Cpn1 Lactb2 Mrpl53 Ndufb7 Cpt1a Chchd3 Stard10 Pxmp2 Fam89b

Down-regulated or lower (287):
Abcb11, Abcc2, Abhd14b, Acaa1b, Acaa2, Acadm, Acly, Acox2, Acsl1, Acsl4, Acsm2, Acy1, Adipor2, Adora3, Agxt2, Ahcy, Aif1, Ak3, Akr1c14, Akr1d1, Alas2, Alb, Alcam, Aldh3a2, Amacr,
Ammecr1l, Apoa2, Araf, Arf5, Aspg, Baat, Banf1, Bckdhb, Bkgd, C13h1orf115, C18h18orf32, C1qc, C4bpa, C5l1, C9, Ca3, Canx, Cbr4, Ccl6, Ccs, Cd302, Cd63, Cdc42, Cdc50a, Cdh17,
Ces1c, Churc1, Cideb, Cisd1, Clec4f, Clpx, Cmbl, Cmc1, Coa5, Copb2, Cops4, Cops9, Cox14, Cpd, Cpne3, Cpq, Csad, Csde1, Cth, Ctsc, Ctss, Cxcl12, Cxxc5, Cyb5a, Cyp2a2,
Cyp2c11, Cyp2e1, Ddc, Ddx24, Ddx6, Desi2, Dhtkd1, Dmac1, Dmgdh, Dnpep, Dpys, Echs1, Egfr, Eif5, Enpep, Enpp1, Enpp2, Ephx2, Erlin1, Ethe1, Fahd2a, Fam98a, Fasn, Fbxo9, Fcf1,
Fcna, Fez2, Ftcd, Gamt, Gbe1, Gda, Gldc, Glod5, Glul, Glyatl2, Gnb1, Gnmt, Grhpr, Grpel1, Gsta2, Gstm1, Gstp1, Gstt3, H1f0, Haao, Hacl1, Hal, Hao2, Hmga2, Hrg,
Hsd17b2, Hsd17b6, HSD3B, Hsd3b7, Hspa8, Hspe1, Ibsp, Inhbe, Inmt, Insig2, Isca2, Itih3, Jade1, Kcna2, Khk, Pnp, Kmt2b, Kynu, Lias, Lman1, LOC120101643, Ltap1, Lypla2, Maf, Maob,
Map2k5, Map3k12, Mat1a, Mbl1, Mgat4b, Mpc1, Mpnd, Mpst, Mrpl15, Mrpl16, Mrpl28, Mrps23, Mrps5, Mrps7, Msl2, Mst1, Mtarc1, Mtarc2, Myd88, Nae1, Naxe, Ncl-ps1, Ndufb8, Ndufs7, Nedd4,
Nedd8, Nfe2l2, Nipsnap1, Nit2, Nlgn2, Nptxr, Nr1h4, Nrep, Oas1k, P4hb, Pabir1, Papss2, Pccb, Pdia3, Pdia4, Pdia5, Pecr, Pemt, Perp, Pgrmc1, Pigr, Pklr, Plg, Plpp3, Pmpca,
Pmvk, Popdc2, Ppa1, Ppp1cb, Ppp1cc, Ppp2r1b, Ppp3ca, Prdx4, Prodh2, Psma6, Psmb7, Psmd11, Psmd4, Psme1, Ptprj, Rab11a, Rarres2, Rbp1, Rcbtb2, Retsat, Rpl12, Rpl23, RT1-Da, Sar1b, Sc5d,
Sdhb, Sds, Sec31a, Selenbp1, Selenof, Serpina3c, Serpind1, Sert1, Sft2d1, Slc22a18, Slc22a7, Slc27a2, Slc2a2, Slc7a9, Slco1a1, Slpi, Smad5, Snx5, Srd5a1, Srm, Srsf5, Stac3, Stat2, Stt3b, SULT1C1,
Sult1e1, Tacr1, Tbca, Tent2, Timm10, Tle5, Tmem14c, Tmem176a, Tmem205, Tmem218, Tmem223, Tmem256, Tmem50a, Tmt1a, Tob2, Tor1aip1, Tprg1l, Tst, Tuba1b, Txn1, Txnip, Tyrobp, Ube2b, Ubl3, Ufsp2,
Ugt2b15, Uso1, Usp18, Vps25, Vrk3, Wbp2, Wfdc2, Xylb, Yrdc, Zfand6, Zfp36l1, Znrf1
